# SFMBT1

Organism: Homo sapiens
Source: Enrichr library LINCS L1000 CRISPR KO Consensus Sigs
Set type: genes differentially expressed after knockdown, knockout, mutation or overexpression of the named gene
Resource: https://maayanlab.cloud/sigcom-lincs/#/Download

Up-regulated or higher (247):
ABCB6, ACOT7, ACTL6A, ADH1B, AGR2, AKT1, ALDH1A2, ALG6, AMDHD2, ANGEL2, ANKRD10, AOC3, APPL1, ASNS, ASPN, AURKA, AVL9, BARD1, BIRC5, BMI1, BRD3, CALML5, CCL13, CCL19, CCL21,
CCNA2, CCNB2, CD320, CD36, CDC20, CDC42EP4, CDC45, CDCA4, CENPM, CHEK2, CHMP6, CHRDL1, CKS1B, CNN1, COL14A1, COMP, CPB1, CPT1A, CPVL, CRIP2, CTH, CXCL14, CYP1B1, DACH1, DCK,
DCLK1, DCXR, DDHD2, DDX39A, DES, DHCR24, DHCR7, DHRS11, DLGAP5, DNMT3A, DNMT3B, DPT, DPYSL2, DSCC1, DTYMK, E2F8, ECT2, EFNB2, ELOVL6, ENO2, ERI2, ESR1, ETNK1, ETS2, EXOSC4,
EXOSC7, EXOSC8, FADS1, FADS2, FASN, FBLN1, FBXO5, FKBP3, FLG, FMO5, FOXM1, FZD5, GAPDH, GGCT, GINS1, GINS2, GLOD4, GPAA1, GSAP, GSTT1, HADH, HEPH, HES1, HLA-DPB1, HLA-DQB1,
HMGB1, HMGB3, HMGN5, HMMR, HNRNPH2, HOOK2, HSD11B1, HSD17B4, IGF1, IGFBP2, IL7, IMPA2, INSIG1, ISLR, KANK2, KCNE4, KCTD3, KIF14, KIF20A, LBR, LDOC1, LGR5, LRIG1, LSM2, LSM5,
LTBP3, LUC7L3, MAD2L1, MCM5, MCOLN1, MDK, MEOX1, MFAP5, MGP, MICU2, MIOS, MIPEP, MMP3, MOCOS, MRTFB, MYB, MYCL, MYO5C, NAT1, NCAPD3, NCAPG, NDN, NEIL3, NEK2, NINJ2,
NPY, NPY1R, NR2F1, NSD2, NSDHL, NSL1, NSMAF, NUDT1, NUSAP1, OIP5, P2RY14, PACSIN3, PAK1, PARPBP, PCGF2, PDGFRL, PEX11A, PFKL, PHGDH, PIR, PLN, PMF1, POLE2, PRDX2, PRKCB,
PSPH, PTGER3, PUF60, RAB38, RAD51AP1, RARRES2, RCN3, RDH14, REG1A, REG3A, RFC3, RMI1, RNASEH2A, RPA3, RPL10, RPS5, RSBN1, RTN3, SAP30, SAXO6, SCYL3, SELENOP, SERPINF1, SFRP4, SI,
SIAH2, SLC37A4, SLC7A1, SLIT2, SMCO4, SMTN, SORBS1, SPC25, SPON1, SPTSSA, SRPX, SSBP2, STEAP1, STK26, STK3, SUB1, SYBU, TACC3, TAGLN, TARDBP, TBC1D16, TCFL5, TECR, THOC6, THY1,
TM7SF2, TMEM106C, TMEM109, TMEM135, TMEM187, TMEM38B, TNC, TOM1L1, TOP2B, TOX3, TSPYL5, TXNDC9, UBE2E3, UBL3, USP7, VANGL1, VCAM1, VRK1, YEATS4, ZBED1, ZBTB18, ZNF443

Down-regulated or lower (245):
ABLIM1, ACAA1, ADAM10, ADGRG6, ADM, ALOX5AP, AMIGO2, AMOTL2, ANXA1, AOC1, APOL1, AQP3, AREG, ARHGEF28, ARMCX3, ARPC3, ATF3, AUTS2, AVPI1, BAG3, BCL3, BMP7, C3, CA2, CADM1,
CARMIL1, CASP10, CASP2, CCN1, CCNG1, CD14, CD83, CDKN1A, CEACAM1, CHGB, CLDN10, CLEC2B, COLEC11, CRABP1, CREM, CRYAB, CTSD, CTSS, CX3CR1, CXCL10, CXCL8, CYP27B1, CYTL1, DDIT3, DEFB1,
DENND3, DKK1, DKK3, DLC1, DLK1, DNAJA1, DNAJB2, DOCK9, EDN3, EIF5A, EPAS1, ERAP2, FCGBP, FEZ1, FHL2, FLRT3, FN1, FNDC3B, FTH1, FXYD3, GABRP, GADD45A, GADD45B, GALC, GGT1,
GJA1, GNAS, GNE, GPRC5A, HACD3, HBEGF, HMOX1, HSP90AA1, HSP90AB1, HSPA1A, HSPA5, HSPB8, HTRA1, ID1, ID3, IER5, IFI27, IFI44, IFI44L, IFI6, IFIT1, IFIT2, IFIT3, IFITM1, IGF2BP3,
IKBKE, IL1RN, INAVA, INHBB, IPO13, IRF1, ISG20, KCNJ15, KCNJ16, KLF4, KLHDC8A, KLK10, KLK11, KRT13, KRT17, KRT23, KRT5, KRT7, KYNU, LAMB1, LAMP3, LARP6, LBH, LGALS3BP, LITAF,
LMO2, LPAR6, LXN, MAL, MAMLD1, MBD2, MCL1, MET, MGLL, MKNK2, MVP, MX1, MYOF, MYRF, NEBL, NRCAM, NT5E, OAS2, OLFML2A, OPHN1, OPTN, P2RX5, P3H2, PABPC4, PAM,
PAPSS2, PARP12, PEG10, PEG3, PELI1, PFKFB3, PGBD5, PIK3IP1, PLAAT4, PLAUR, PLIN2, PLK2, PLLP, PNMA8A, PPA1, PPP1R16B, PRAME, PRNP, PROM1, PRSS23, PTGER4, PTHLH, PTK2, PTK2B, PTPRO,
PXDC1, RAB6B, RAB8B, RASSF2, RBM34, RBMS1, RCBTB2, RELB, RFTN1, RGCC, RGS4, RHOBTB3, RIN2, RNASET2, RND3, RNF128, RPS27L, RTCA, S100A10, S100A11, S100A8, SAMD4A, SAT1, SCARB2, SCD5,
SCGB1A1, SCGB2A1, SERPINB2, SGK1, SIK1, SIRPA, SLC2A1, SLC2A10, SLC2A3, SLC2A5, SLC35G2, SLC6A14, SLPI, SNAI2, SNCA, SNX11, SOBP, SOX4, SPRR3, STAR, STOM, SUSD4, SWAP70, TACSTD2, TCN1,
TESC, TFPI2, TGFA, TIMM22, TM9SF3, TMEM140, TNFSF10, TRANK1, TRIM22, TRIM29, TRIP6, TUBB2A, TUFT1, UCHL1, UPK1B, VAMP8, VNN1, WWC1, ZMAT3, ZYX
